Gene list: hexamethonium bromide-6620
Species: Homo sapiens
Database: Enrichr library Old CMAP
Set type: genes differentially expressed after treatment with a drug or compound
Resource: http://www.broadinstitute.org/cmap/

Up-regulated or higher (100):
AADAC, RAD23B, INVS, PML, PLXNB1, ITGA4, IFNA16, SLCO1B1, A1CF, PAK1, DOCK6, CASP10, OLR1, A4GNT, PHF20, MAP7D3, ADAM22, PALM, CEND1, HSF1, AMOT, NFATC1, ALDOB, STS, NUDT7,
ADAM5, SAMD4A, AFF3, KLF3, MVB12B, ADAM3A, ENTPD4, VGLL3, CHI3L1, TNKS2, MAP2K5, CHRNA6, CIITA, LOC202181, RNASE2, SCGB1D1, EHD2, CMAHP, KLK13, PSTPIP2, IRS4, ADAM23, PIK3R5, NIPAL3, IKZF1,
BTG2, GSK3A, SCGB2A2, GRM7, KLHL25, CLEC4E, PIP5K1A, HOXA3, APOH, RAP2B, FGF1, KIR2DL4, INSL4, DRC3, GAL3ST4, TEX15, ZCCHC14, LILRB3, TRIM10, FAM224A, HOXD10, PPEF1, ZSCAN18, TUBB7P, UAP1L1,
GCK, TRIO, PDGFA, ITGB7, HIPK3, CNGA1, GLB1L2, RAB3D, EPHA7, CHL1, EMX1, LRCH4, FLT3LG, BEX1, PDE4DIP, DEPP1, RGS3, DVL3, ITGAL, ATF7IP, RPL10L, RAB36, SLC7A1, GATA3, PTGDS

Down-regulated or lower (100):
LAMC3, HLA-DMA, FLJ10213, JCAD, CMKLR2, FRS3, CYP26B1, ERCC4, GLS2, DLK2, LRRK1, KIAA1549L, PAK3, GPRIN2, AOC2, HAMP, LMCD1, NKX3-2, STARD5, LOC100289420, PLA2G15, IMPDH1, DDN, METTL16, TNNI3,
MMP2, PORCN, USB1, PID1, SPSB1, RPRM, PRF1, IRF2, PTDSS2, ZNF549, CCDC85C, HSPA1L, MRNIP, USP32, STAG3, FLT4, ZNF286A, MYL9, VNN1, MAP3K20, CAPN15, ZNF747, HOMER2, MAFG, ZNF768,
SLC37A1, PRKAA2, IL12B, RAI2, KIRREL1, GPRASP1, ALPK1, FBRS, H2AC18, NCS1, MCC, ST3GAL5, MBTD1, CTC1, PMCH, FUT1, SPATA1, PDGFRL, SPACA9, RPL23AP32, SLC25A28, MYO1D, TAF15, BTBD8, SOBP,
R3HCC1L, GUCY1B2, MN1, ASAP1-IT1, ME3, CLN6, EAF2, DCLRE1B, CLEC16A, TRIM25, TRMT2A, CNGB3, LMO7, CBLL1, CUZD1, EPPK1, CLDN1, IL2, RFTN1, CIRSR, NDUFAF7, F3, OPA3, TNFSF9, MX1
